Silenced gene: CCAR1
Species: Homo sapiens
Database: CM4AI KOLF21J CRISPRi Gene Perturbation Atlas, Harmonizome

Up-regulated genes (206):
ABHD5, ABRA, ADH7, ALDH8A1, APOC2, ARGFX, ART4, ARVCF, ATCAY, ATOH1, ATP13A4, ATP23, ATP5MGL, AWAT1, BTNL8, C1orf21, C1orf232, C1QL3, C8G, C9, CACNA1S, CAPN14, CBR4, CCDC78, CCL5,
CD80, CDSN, CEACAM16, CELA3B, CFAP36, CFAP99, CHADL, CHODL, CILK1, CLEC18B, CLEC19A, CLIC3, COPS5, CXorf58, CXorf65, DLX2, DMTF1, DQX1, DRC7, DRG1, DUS4L, EBLN1, EDN3, ELAVL1, EPB42,
EPHB3, ERFL, ETV3L, EXOC1L, F2, FAM209A, FAM86B2, FATE1, FBXL2, FBXO40, FCHO1, FGF18, FGF2, FOSB, FRAT2, FYRD1, GLYATL1B, GNPTAB, GPR50, GRAPL, GRP, GRPR, GUCY1A2, HBA1, HKDC1,
HNF1A, HTD2, HTRA4, ICAM5, IFI27L2, IFNK, IFT57, IGF2, IKZF5, IL40, IL9R, INSRR, IPO5, ISL1, ITGA11, KCNA1, KL, KLHL9, KRT81, KRTAP5-2, LDHA, LGALS2, LHX2, LRFN4, LRRC15,
LRRC24, LRRC3, LRRC46, LRRIQ4, LRRTM1, LTBR, MAGEB3, MAGEC3, MGAT5B, MMP12, MMP26, MRPL14, MRPL34, MS4A12, MTERF1, MYBPHL, MYLK, NAA35, NAGA, NAMPT, NDUFAF8, NFAM1, NLRP3, NYAP2, NYX,
OPTC, OR4N2, ORM1, PASK, PCDHA7, PCDHGB2, PERM1, PI16, PLA1A, PLA2G12B, PLCZ1, PMF1, PMP2, POPDC2, PPP2R2B, PRDX2, PROZ, PRSS22, RBMX2, REP15, RGPD3, RGS7, RNF183, ROPN1, RPA4,
RPEL1, RPL36AL, RSU1, SAMTOR, SEMA3G, SERPINB3, SERPINB5, SFTA2, SGCE, SHISA8, SKOR1, SLC22A8, SLC6A13, SLC6A16, SOAT2, SPP2, SPRN, STARD5, STOML3, SUB1, SYN3, SYNM, SYT5, TACR2, TANC1,
TAS2R19, TAS2R31, TBC1D10C, TBX20, TCF12, TCF7, TDRD9, TF, TFPI, THTPA, TMEM256, TMEM63C, TMOD4, TRABD2A, TRADD, TRAM1L1, TRIM55, TRIM56, TRPM8, TSSK1B, TXNDC8, UBA1, UNC50, URI1, VIPR2,
VSTM1, ZACN, ZC3H12D, ZFP36L2, ZHX1, ZNF836
